# CPC017 NPC 24H-ag 538-10.0

Organism: Homo sapiens
Source: Enrichr library LINCS L1000 Chem Pert
Set type: genes differentially expressed after treatment with a drug or compound
Resource: https://clue.io/

Up-regulated or higher (48):
AK2 PLCE1 CD3E PATJ GRN ADAP1 ADAMTS8 ESR1 GLUL SHTN1 STUM COX7C L1CAM USP15 ZNF821 APEH NRXN2 PIGF DCK FRMPD1 ITPR1 EDDM3B FKBP14 KAZN TDRD3
IFT81 CLCNKB GINS3 CA14 AHNAK CPD ITGBL1 ADH5 ZNF83 GADD45B ADRA1A PRPF4 WSB1 ZNF589 CLN5 EPS8L1 IL16 ELOVL6 ATOSB PPP2R3C APOA1 SLC2A6 PAX4

Down-regulated or lower (31):
- ADAM28 (ADAM metallopeptidase domain 28)
- AICDA (activation induced cytidine deaminase)
- APOC4 (apolipoprotein C4)
- ATP2B3 (ATPase plasma membrane Ca2+ transporting 3)
- ATP9A (ATPase phospholipid transporting 9A)
- C2CD2 (C2 calcium dependent domain containing 2)
- CAPN10 (calpain 10)
- CD7 (CD7 molecule)
- CORO1A (coronin 1A)
- CREB1 (cAMP responsive element binding protein 1)
- CYP2A6 (cytochrome P450 family 2 subfamily A member 6)
- DEPDC5 (DEP domain containing 5, GATOR1 subcomplex subunit)
- DLEC1 (DLEC1 cilia and flagella associated protein)
- EID1 (EP300 interacting inhibitor of differentiation 1)
- EML3 (EMAP like 3)
- ESRRA (estrogen related receptor alpha)
- FAS (Fas cell surface death receptor)
- FUBP1 (far upstream element binding protein 1)
- GOLGB1 (golgin B1)
- GRN (granulin precursor)
- GYG2 (glycogenin 2)
- HDC (histidine decarboxylase)
- HEG1 (heart development protein with EGF like domains 1)
- LSR (lipolysis stimulated lipoprotein receptor)
- MAP2K7 (mitogen-activated protein kinase kinase 7)
- RAI14 (retinoic acid induced 14)
- RITA1 (RBPJ interacting and tubulin associated 1)
- SBSPON (somatomedin B and thrombospondin type 1 domain containing)
- TIMM17B (translocase of inner mitochondrial membrane 17B)
- TSEN2 (tRNA splicing endonuclease subunit 2)
- UTP14A (UTP14A small subunit processome component)
